# GPR114 knockdown 96h HCC515

Organism: Homo sapiens
Source: Enrichr library L1000 Kinase and GPCR Perturbations
Set type: genes differentially expressed after knockdown, knockout, mutation or overexpression of the named gene
Resource: https://clue.io/

Up-regulated or higher (300):
ABCD2, ACE, ACSF2, ADAP1, ADIPOR2, ADM2, AIRE, AP4E1, APOOL, ARHGDIG, ASIC1, ATN1, ATP8B3, AURKC, AVPR1B, B3GALT2, B3GNT4, BAZ2A, BCL2L1, BIRC5, BPESC1, BRCC3, BRD7P3, BRD8, C1orf216,
C1QL1, C6orf15, CABP5, CACNA1E, CACNA1G, CACNA1I, CAMK1, CAPN9, CD70, CDHR1, CDK5R1, CDKL3, CEP135, CFAP410, CHRM2, COBL, CPLANE2, CRTC1, CRYGC, CSN2, CSPG5, CTAGE1, CTC1, CTDSPL, CXXC1,
CYLC1, CYSLTR2, DCC, DCHS1, DCLRE1B, DDX31, DENND1C, DKFZP547G183, DMP1, DNAAF1, DND1, DOCK6, DOK2, DPP6, DSTYK, DYNC2H1, ELAVL1, ELP6, EPAS1, EPB41L4A, EPB41L5, EPCIP, EPHA7, ERC1, ETAA1,
EXO5, EYA1, FAM182A, FAM193A, FANCE, FANCG, FBXL18, FGFR2, FLAD1, FOXN1, FUT3, GFM1, GLO1, GNG4, GNRH1, GOLGB1, GPR21, GPR3, GPR85, GSE1, GSTCD, GUCA1B, GUCY1A2, H1-10, H2AC17,
H2BC15, H3C11, H3C7, H4C4, H4C7, HADH, HCRTR1, HECW1, HELLS, HLA-DOA, HLX, HMG20A, HNRNPA3P1, HOXA4, HPCA, HSP90AB1, ID2, IFNA17, IFNA7, IGBP1, IKZF1, IL23A, INPP5J, INTS1, JPH2,
KCNA1, KCNMB2, KERA, KIAA0232, KIAA0408, KIDINS220, KIF15, KIF25-AS1, KIF26B, KIR2DL5A, KLF11, KLRC4, KMT2D, KRT1, KRT19P2, LDHAL6B, LINC00474, LINC00837, LINC01963, LOC100134713, LOC100287483, LOC100499177, LPL, LRRC3, LRRK1,
LRTM1, MAP3K10, MAST1, MAU2, MCF2L2, MCM3AP-AS1, MGC4859, MIP, MLL4, MLLT3, MMP27, MORC1, MRNIP, MRTFA, MS4A5, MSH4, MT4, MTHFR, MTMR11, MTMR8, MUM1, MYH15, NEO1, NEUROG3, NPAP1,
NPHS2, NR2F6, NRDE2, NTSR1, NUP54, NXF3, OCA2, OGFOD1, OLAH, OR11A1, OR1E1, OR2J2, OR2S2, OR3A2, OR52A1, OR7C2, OR7E24, P2RX2, PATZ1, PDE1B, PDE3B, PDE4A, PDE6B, PDE6C, PFKL,
PGAP4, PIM2, PNMA2, POLM, POLR1F, POU1F1, PREPL, PRKCD, PRKRA, PRPS1L1, PRUNE1, PSG11, PSMA1, PSORS1C1, PTGER1, PTK6, PTPN22, PVRIG, QTRT1, RAB9BP1, RADX, RAI14, RAPGEFL1, RASIP1, RAVER2,
RFC1, RIPOR2, RNH1, ROBO4, RPF1, RPL27, RPL5, RPL6, RPS14, RPS29, RPSA, RTEL1, RXFP3, SALL2, SAMD9, SCIN, SCLY, SCNN1D, SDK2, SGCE, SIGLEC5, SIK3, SIRT6, SLC25A31, SLC2A4,
SLC39A9, SLC48A1, SLC9A3, SLIT1, SNRNP70, SNTG2, STAMBPL1, SUPT6H, SYCE1L, SYNGR3, SYNJ1, SYT17, SYT5, TAAR2, TAB1, TAP2, TBCE, TBL3, TBX2, TBX4, TDP2, TEX15, THOC5, TIGD6, TMEM47,
TNK1, TPTE, TRPA1, TRPC5, TRPM6, TUBB1, TUBBP5, TUBGCP5, TULP2, UNC5C, USP16, UTP14A, VAV3, VCX2, VWA7, ZC3H7A, ZFP69B, ZNF197, ZNF471, ZNF500, ZNF549, ZNF674, ZNF675, ZSCAN31, ZYX

Down-regulated or lower (300):
SNX1, SPRY4, QPCTL, PLEKHB1, PADI4, EEF1AKMT2, ST20, KLHL20, CLEC16A, MLXIPL, AOC3, GJB1, RAB5IF, SLC16A6, GMEB1, PTGDR, SPATA1, INVS, HTR5A, CRADD, CYP2R1, STAG1, CCDC40, CEP104, JPT2,
CRTAM, ARHGAP22, FUT5, AAK1, LIM2, NDUFB4, GFOD3P, ALG13, CHRNA10, COL3A1, RND1, S100G, RPP30, CLIP4, INS, GZMH, RAD23A, CENPB, MED4, POLR2J4, PACS1, PIGC, HFE, SLC33A1, AP1S2,
IGFBP2, EYA2, TNFRSF4, SLC38A7, AKTIP, DERL2, ST3GAL1, GET1, ZNF322P1, TBC1D2B, FKBP3, ERCC5, LOC644450, TLE1, COX5B, TBC1D22B, FXR2, GJB4, LYRM9, CEP83, TMBIM6, CARD14, EFCAB11, SMG8, EDA2R,
SERPINI2, TMBIM4, KDM4A, RAB4A, PARG, FXN, CYP19A1, GDF15, FBXW11, LTK, SPART, METAP1, SLC45A2, ADAM19, SPATA6, PDCD5, PLA2G1B, CUTC, HLA-A, TDRD3, LRRC8E, OXT, GOLT1B, ARL4D, CDC37L1,
DLX4, RWDD3, NAA16, TEX261, GLE1, ANXA7, CHST12, NAA35, TXNDC9, LRRC20, KLK15, WWC3, SNTB2, GCGR, TCL6, UXS1, NDUFV2, PLLP, USP27X, ZBTB43, EPB41L1, CUX1, TRIM23, C9ORF38, PRRG1,
SH3GLB2, CUEDC2, STRAP, FKBP4, IL21, PLEKHB2, GCNT2, IGKV1D-8, ELK4, KCNJ14, DIAPH1, TCTN2, TOX, PHF2, SMAD9, CYFIP1, FYCO1, ADAMTSL2, DNAAF2, CDH18, GPR75, GLA, TG, MAP1LC3C, ASMT,
COLQ, TM2D3, CXCR6, RRAGC, TBCD, KRT3, TCL1A, CDKN2D, CDADC1, PCTP, SNIP1, RPIA, DUSP9, BTRC, TRIM58, SEC62, CD44, ISCA1, PEX10, UNC119B, RHBG, LTA4H, TNK2, GHRH, MAGED1,
CCL22, MRTO4, TPGS2, ZHX3, EEF1E1, LMF1, PRELID3A, YJU2B, DDR2, NBR2, TFCP2L1, NCBP3, SOX15, APC, PPP4R3B, API5, SCAMP2, SRP9, ELOVL2, SLC35F5, CNOT8, PLEKHH3, DPF3, USO1, PGK2,
CTPS2, SFRP4, SH3BGRL3, OGFOD2, FIP1L1, MAP6D1, LOC100130741, GBP1, MFAP3L, PCDHB3, ASB13, IL3, EPO, MACF1, DPP3, RIOK2, SLC25A14, PSMD2, CASP4, DLGAP2, HGC6.3, C10orf88, SAFB2, BRS3, NOP14,
IL33, TRAC, MAP7D1, ITGA2, VIM, SMC5, SAR1A, MATN4, ALK, TRIM48, TFAM, KCNH6, FLJ21369, PSMB4, NDUFS4, HERC2, RFC5, KEL, SLC25A37, SIRT4, SAXO6, CYB561, BBS7, LTF, CCDC69,
HIF1AN, IRF2, CYP2C19, ADGRE3, MCF2L-AS1, ATP6V0E1, TRIM33, IL2, FBXO24, MICALL1, UGGT1, S100A13, CANT1, MINAR1, PPARA, PRSS1, SENP5, DGUOK, TRPC7, ZNF37BP, AGO1, CLEC2D, FGF7, ADCY1, FRAT2,
HLA-C, CD151, NOP14-AS1, ALS2CL, DTNB, ABCC9, DNAJC22, WTAP, PRSS53, ZFP37, LINC03124, FAM131A, ATXN7L1, AURKB, KRT8P12, PIK3C3, FUBP3, GAS8-AS1, SQSTM1, DBNDD1, RERE, ICMT, USP22, POLR2B, LOC399904
